Organism: Homo sapiens
Source: Enrichr library RNAseq Automatic GEO Signatures Human
Set type: genes differentially expressed between conditions of a GEO RNA-seq study

Up-regulated or higher (250):
ABCB1, ABCC3, ABLIM1, ABLIM3, ACADL, ADGRG6, AFAP1L2, AJUBA, ALDH1A3, ALDH3A1, AMIGO2, AMOTL2, ANKRD1, ANTXR2, ANXA1, ANXA3, AOX1, ARHGAP26, ARHGDIB, ASNS, BCAR3, BCL2L1, C1orf116, C1S, C3,
C4BPB, CAV1, CCDC80, CCN1, CCN2, CCND1, CD24, CDC42EP2, CDC42EP3, CDH13, CDK14, CDK6, CDKN1A, CEMIP2, CHAC1, CLDN1, CLIC3, CLIC4, CMKLR2, CMTM3, CNN2, CPA4, CPE, CSGALNACT1, CSRP1,
CTSD, CTSS, CXCL8, CYP1B1, CYP24A1, CYSRT1, DAAM1, DAPK1, DCBLD2, DCN, DDX60, DHRS3, DIO2, DKK1, DMD, DUSP1, DUSP4, EFEMP1, EMP1, ENC1, EPAS1, EPDR1, EPGN, EPHA2, ERRFI1,
ETV5, F3, FAM13B, FLNB, FN1, FOLR1, FOSL1, FRMD3, FRMD6, FSTL1, GABARAPL1, GADD45A, GADD45B, GBP3, GDF15, GLIPR1, GPRC5A, H1-2, H2AC6, H2BC11, H2BC12, H2BC12L, H2BC21, H4C9, HERC5,
HHIP, HINT3, HTR1D, ID1, IER3, IFI44L, IFIT2, IFIT3, IGF2BP3, IGFBP7, IGFL1, IL18, IL1RAP, IL20RB, IL32, IL6ST, IL7R, INPP4B, INSYN2B, ISG15, ITGA2, ITGAV, ITGB4, JUN, KCTD16,
KIAA0040, KIF5C, KLF10, KRT16, KRT17, KRT6A, KRT7, KRT80, KRT8P18, LAMA4, LAMC2, LBH, LHX9, LIMS2, LIPH, LMO7, LRIF1, LUM, MALL, MAP1LC3B, MAP2, ME3, MECOM, MFAP5, MKX,
MOB3B, MSRB3, MYBL1, MYL12A, MYL9, MYO1E, MYOF, NALCN, NCEH1, NCF2, NCOA7, NECTIN4, NEDD9, NEK7, NFKB2, NIBAN1, NPAS2, NPNT, NRP1, NT5E, NTN4, NUPR1, OASL, OLR1, OPTN,
OSGIN1, PAPPA2, PCK2, PDZD2, PHLDB2, PI3, PICALM, PID1, PLA2R1, PLK2, PPP1R15A, PRNP, PRSS23, PSAT1, PTGES, PTGR1, PTGS2, PTHLH, RAET1E, RAET1G, RIGI, RIOK3, RSPO3, S100P, SAMD9,
SAMD9L, SAT1, SCEL, SDC2, SDC4, SEMA3C, SERINC2, SERPINE1, SERPINE2, SH3KBP1, SLC12A3, SLC20A1, SLC35F3, SLFN5, SLIT2, SLPI, SPINK5, SPRY2, SQOR, ST6GALNAC1, STC2, TAGLN, TBC1D2, TES, TFPI2,
TGFA, TGM2, THBS1, THSD4, TINAGL1, TJP2, TLR4, TMPRSS3, TNFAIP8, TNFRSF10D, TNFRSF21, TNS4, TPBG, TPD52L1, TPM1, TPM4, TRIB3, TRIM2, TULP3, UBASH3B, VLDLR, VSIR, WNT5A, YIPF5, ZNF185

Down-regulated or lower (250):
AASS, ACACA, ADO, ADRA2A, ALDOC, ALPI, AMER1, ANGEL1, AR, ARAP3, ARF3, ARID5B, ARPIN, ASAP3, ASIC1, ATAD5, B4GALT3, BAHCC1, BDH1, C3orf80, C5AR2, CA12, CA9, CCNG1, CD276,
CD74, CGREF1, CHST14, CNTNAP1, COL9A3, CPM, CRABP2, CREB3L2, CRIP2, CRLF1, CSDC2, CSPG4, CTDSP2, CTDSPL, CYP51A1, DDN, DDX17, DESI1, DHCR24, DHCR7, DHRS13, DLAT, DLG2, DNAAF5, DNM1,
DOCK11, DVL2, DYNC2H1, ECEL1, EEF2K, EHMT2, EML3, EMP2, ENO2, ENTREP3, ESRP2, FADS1, FADS2, FAM120C, FAM13C, FAM81A, FASN, FAT4, FDFT1, FGFR4, FJX1, FKBP11, FLNC, FOXO4, FOXO6,
FOXRED2, GAA, GABBR1, GABRQ, GEM, GK, GNAZ, GOLIM4, GREM1, H2AX, HDAC5, HEATR1, HEY1, HIF1A, HIP1, HPDL, HSD17B10, HTRA1, HYAL1, IDI1, IFNLR1, IGFBP5, IL1R1, INSIG1, INTS3,
IQGAP2, IRX3, IRX5, JPH1, JUND, KCNG1, KCNIP3, KCNK3, KLHL1, KREMEN2, L1CAM, LAMA1, LARGE2, LDB1, LDLR, LGR5, LINC03040, LLGL1, LMO1, LPIN1, LRP8, LRRC45, LRRC58, LSS, LYPD1,
MANEAL, MAP1A, MAP3K12, MARCKSL1, MCAM, MCF2L, MEI1, MEIS1, METRN, MFAP2, MOV10, MSI2, MSMO1, MSX1, MTARC1, MTRNR2L4, MTUS1, MTUS2, MVK, MYO15B, NAT14, NBPF8, NCKAP5, NDRG3, NFATC2,
NFATC4, NFIB, NIPAL4, NIPSNAP1, NLGN2, NLRC5, NR2F1, NR2F2, NT5DC2, ORAI2, P3H3, PAPLN, PAXIP1, PCDH17, PCOLCE, PCSK9, PDE1A, PDE3B, PDE4A, PDE7A, PDX1, PEG10, PGP, PHKA1P1, PIM3,
PLA2G12A, PLCXD3, PLD1, POLG, PPP2R1B, PREB, PRG4, PRKCB, PRMT6, PRRT1, PRRT2, PXDN, QPCTL, RAB26, RAB27A, RAP1GAP, RAP2A, RARG, RHBDL3, RHOV, RNF150, RNF182, ROM1, RPS6KA1, RTKN,
SCARB1, SCD, SDC1, SETD7, SIPA1L1, SLC25A29, SLC25A43, SLC29A2, SLC33A2, SLC37A4, SLC4A7, SLITRK4, SNX12, SOAT1, SQLE, SREBF1, SREBF2, SSBP4, STAC2, STARD4, STEAP3, SV2A, SYNGAP1, TANC2, TENT5A,
TMCO6, TMED8, TMEM120A, TMT1A, TNC, TNIK, TNS1, TOP2B, TPPP3, TRABD, TRAF7, TRIM65, TSPAN18, TSPYL4, TUB, TYSND1, UNC5D, USP13, VARS1, VAV3, VWA7, WNT10B, XRCC3, ZBED10P, ZMYM3

Set: Rna-Seq Analyisis Pum2 Knockout GSE121535 1
Study: GSE121535
